8-bromo-cGMP
Homo sapiens, Enrichr library LINCS L1000 Chem Pert Consensus Sigs

Set type: genes differentially expressed after treatment with a drug or compound
Resource: https://maayanlab.cloud/sigcom-lincs/#/Download

Up-regulated or higher (250):
ABCA8, ABCC5, ACADVL, ACSL5, ACSM3, ACTB, ADAM28, ADAMTS1, ADCY3, ADRA2A, ALCAM, ALDH1A1, ALDH1A3, ALDOB, AMOTL2, ANK3, ANPEP, ANTXR1, APOBEC3B, AQP3, ARHGAP32, ARHGAP6, ARNT2, ART3, ASAP2,
ATP10D, ATP1A1, AZGP1, B4GALT4, BCR, BICC1, BMP4, CA2, CALML5, CARD10, CCL19, CD302, CD40, CDC20, CDCA3, CDR2L, CENPE, CHEK1, CHST15, CLC, CLDN10, CLIC3, COBLL1, COL15A1, COL18A1,
COL3A1, COL8A1, CPM, CSGALNACT1, CSTA, CTSZ, CXCL9, CYP26B1, CYP27B1, DACT1, DAD1, DDAH1, DDX21, DEPP1, DHRS3, DKK1, DKK4, DLC1, DNAJA3, DOCK4, DSC3, DSP, E2F2, EDN3, EEF1A2,
EFEMP1, EFHD1, EHD3, ELOVL1, ENPEP, ENPP2, EREG, F13A1, F2RL1, FABP4, FBP1, FCER1A, FERMT1, FGFR2, FMO1, FNDC3B, FOXL2, FSCN1, GABRP, GAS1, GATA6, GATM, GIPC2, GJA1, GPD1L,
GRB14, HEPH, HNMT, HOXB7, HS3ST1, HSD17B2, HUWE1, IDO1, IGLL1, IGSF3, IL1R1, IMPA2, IRAK3, JUP, KHDRBS3, KIF14, KLF5, KLK10, KRAS, KRT13, KRT14, KRT16, KRT23, KRT5, KRT6A,
KRT6B, KRT8, LHFPL2, LMAN1, LUM, LYPD3, MAP3K5, MAP7, MATN2, MCTP1, MFAP3L, MME, MMP11, MMRN1, MPO, MPZL2, MS4A3, MS4A4A, MYBPC2, MYH2, MYL1, MYL2, NBPF10, NDRG1, NID1,
NRP1, NT5E, OBSL1, ORC1, OXA1L, P2RY13, P3H2, PBX1, PCK1, PCSK1N, PDE2A, PDE4B, PDE8B, PDGFC, PDGFRA, PDZK1, PDZRN3, PITX1, PLAT, PLEKHA1, PLLP, PLPP2, PLPP3, PLXNA2, PLXNB2,
PMP22, POSTN, PPP1R13B, PRMT5, PRR15L, PRTN3, PSCA, PTPN3, RARRES1, RASSF2, RCAN1, RECK, RNASE1, S100A14, S100A3, S100A7, S100P, SCGB1D2, SCGB2A1, SDC1, SEC24D, SERP1, SERPINB5, SERPINE2, SFN,
SFRP1, SLC14A1, SLC1A1, SLC24A3, SLC35A2, SLC3A1, SLC47A1, SLC4A4, SLC5A6, SLC7A5, SOX9, SPART, SPINT2, SPRR1B, SPRR3, STAR, STON1, SULF1, TACSTD2, TBC1D4, TBXA2R, TCF21, TFAP2C, TFF1, TFF2,
TFF3, TGFA, TIMM17B, TLR4, TPBG, TRPS1, TSPAN8, TST, UBA1, UBA6, UGT2A3, UGT8, VANGL1, VCL, VLDLR, VNN1, WASF1, WIPF1, WLS, WNT5A, WWTR1, XK, XPO7, ZEB1, ZNF512B

Down-regulated or lower (241):
ADGRG2, AGT, AKAP12, AKAP13, AKR1C1, AKR1C2, AKR7A2, AKR7A3, ALDOC, ALOX5, AMPH, AP3S1, APOC2, ASS1, ATP10A, ATP5F1E, ATP5MC3, ATP6V1D, ATP8B1, BARD1, BIK, BPIFA1, BUD31, C1QTNF3, C2CD5,
C3, CAMK2N1, CARTPT, CASD1, CASP10, CCL20, CCNB1, CCND2, CD3D, CD4, CD48, CDH6, CDKN1A, CDO1, CENPU, CES1, CETN2, CFB, CH25H, CHI3L1, CHI3L2, CKB, CKS2, COG7, COQ10B,
CROT, CRY1, CRYBG3, CTSK, CXCL13, CXCL8, CYP1A1, CYP1B1, DCLK1, DHRS2, DHRS7, DIMT1, DMAC2L, DNAJC12, DNTT, DROSHA, DSTN, DUSP10, EAPP, EFHC1, EIF2S2, ELN, EMP1, ENO2, ENPP1,
ENTPD1, EPHB2, F5, FABP7, FAM162A, FBXO11, FBXO2, FBXW12, FBXW7, FEZ1, FGA, FGB, FGFR1, FGG, FIS1, FOS, FOXG1, FRZB, FYB1, GADD45B, GAL, GGH, GINS2, GNAS, GOLT1B,
GTF2H5, HAUS2, HOMER1, HP, HSD17B12, IDH1, IER5, IFI44, IFI44L, IFI6, IFIT1, IFIT2, IFITM1, IFT25, IGF2BP3, IKBKE, IKZF1, IL6, IL6R, INPP5F, ISG15, ITGAL, ITM2A, JAM3, KLF10,
KRIT1, LAX1, LBH, LBP, LCN2, LGALS3, LPCAT1, LPXN, LRRN3, LSM5, LYN, MAN1C1, MAP4K1, MBIP, MCOLN1, MFAP4, MICAL2, MLF1, MT1E, MTERF3, MUC4, MX1, MXRA7, NAMPT, NDFIP1,
NFATC3, NMB, NME5, NNAT, NPC2, NPIPB3, NPTX2, NPY, NR4A3, NRN1, NUDT11, NUSAP1, OAS1, OAS2, PCNA, PCP4, PEG10, PGAM1, PGGHG, PHF20, PLA2G2A, POU2F2, PRKCB, PRPF4, PRUNE2,
PSMC2, PTGS2, PTN, RBM48, RPL26L1, RPS27L, RSAD2, RUFY2, RUNX3, RWDD1, S100A11, SC5D, SCAF4, SCAND1, SCD, SCGB1A1, SCN3A, SCNN1A, SDS, SEM1, SH2D1A, SIRT3, SIX1, SLC25A14, SLPI,
SNAP25, SOBP, SORD, SPATS2L, SPOCK2, SPON1, SPOP, SQOR, SSB, ST3GAL5, ST6GALNAC5, STAB1, STAT4, STEAP1, STIMATE, TAOK1, TASP1, TCF7, TF, TGFBI, TGM2, TIGAR, TM7SF2, TMEM100, TNC,
TNF, TNFSF10, TRIAP1, TXNDC9, UGCG, VWA5A, XAF1, ZBED2, ZBTB10, ZBTB20, ZMAT3, ZNF160, ZNF277, ZNF586, ZNF721, ZNHIT1
